# LINC00702-ASO_G0233117_02-DEGs

Organism: Homo sapiens
Source: Enrichr library FANTOM6 lncRNA KD DEGs
Set type: genes differentially expressed after knockdown, knockout, mutation or overexpression of the named gene
Resource: https://fantom.gsc.riken.jp/6/

Up-regulated or higher (581):
ABCA3 ABHD4 ACKR4 ACOT2 ACTR6 ACTRT3 ADORA2A ADRB2 AGA AGPAT2 AGTRAP AK7 ALDH2 ALKBH6 AMIGO1 AMIGO2 ANKRD65 APLN APOBEC3G APOC1 ARHGAP27 ARL9 ARRDC1 ARTN ASPHD1
ASPN ATMIN B3GNT8 B4GALNT1 B4GALNT2 B4GALNT4 B4GALT5 BAMBI BBC3 BCAM BCL2L10 BCL6 BDH2 BHLHE40 BIN1 BLOC1S4 BMF BMP2 BMP4 BMS1P4-AGAP5 BNC2-AS1 BTG1 C11orf71 C12orf57 C15orf61
C17orf100 C18orf32 C1orf115 C1orf56 C1QTNF5 C1QTNF6 CA11 CA5B CABYR CALHM6 CARD16 CASP1 CAVIN2 CCDC117 CCDC71L CCN2 CCN3 CCNA1 CCNG2 CCNJ CCNJL CCR10 CD55 CDA CDK5R1
CDKL2 CDKN1C CEBPA CEBPD CENPV CEP19 CERS1 CHCHD10 CHCHD7 CHMP1B CIBAR2 CIMAP1B CITED4 CKB CLEC2B CMAS CMBL CNFN CNNM4 COLEC10 COMTD1 COQ8A CPEB1 CRABP2 CREG1
CRIP1 CRIP2 CSRP2 CTSH CTSS CTXN1 CYP1B1 CYP2S1 CYP2U1 CYP51A1 DBNDD1 DBNDD2 DDIT4L DDRGK1 DDX3Y DEPP1 DHRS3 DIO2 DLL4 DLX2 DMKN DNPH1 DOK4 DPM3 DSP
DTX4 DUSP15 DUSP4 DUSP6 DYRK1B ECE2 EDNRB EEF1A2 EFHD1 EFNA3 EFNA4 EFNB1 EGFL7 EHHADH EIF4EBP2 EIF4EBP3 ELFN1 ELOVL4 EML2-AS1 EMX2 ENDOG EPDR1 EPHX1 EPHX4 EPIST
EPSTI1 ETNK2 EXOSC10-AS1 FABP3 FAM131C FAM169A FAM171A2 FAM20A FAM43A FBXO2 FBXO27 FGD4 FJX1 FKBP1B FLI1 FLRT3 FMOD FN3K FNBP1L FNDC4 FOXQ1 FRAT2 FSTL3 FZD1 FZD8
GAL GCHFR GDF1 GGT1 GGT5 GID4 GIPC3 GIT1 GJD3 GLA GMPR GPER1 GPRC5B GPX1 GPX3 GPX7 GRN GSTM3 GUCY1A1 H2AJ HAAO HAPLN1 HAPLN3 HDAC2-AS2 HDAC4-AS1
HDHD3 HENMT1 HES1 HES4 HES7 HEY1 HLA-E HOXA11-AS HOXA7 HPSE HRCT1 HSD17B2 HSPA2 HSPB2 HSPB2-C11orf52 HSPB8 HTR1B HTR6 HVCN1 HYAL3 ICAM1 ID4 IER3 IFI27 IFI30
IFI6 IFITM1 IGF2 IGFBP2 IGFBP6 IL27RA IL32 IL6 INA INHBA INKA2-AS1 INO80C IP6K2 IRF2BP2 IRX2 ISG15 JAG1 JUNB JUP KCNG1 KCNJ2-AS1 KCNK6 KCTD15 KLHL24 KLHL35
KRT18 KRT19 KRT34 KRT7 LAPTM4B LAPTM5 LDOC1 LGALS9 LGALSL LIF LIMD2 LINC00222 LINC00863 LINC01003 LINC01615 LINC01619 LINC01679 LINC01970 LINC02043 LINC02381 LINC02482 LINC02762 LINC02844 LINC02872 LINC03011
LINC03014 LMBR1L LOC100996842 LOC101927727 LOC105371730 LOC105376805 LOC375196 LOC93622 LPAR2 LRATD1 LRIF1 LRRC2 LRRC75B LTA4H LY6G5C LY6S-AS1 LY75-CD302 LYL1 LYPD1 MACO1 MAP1LC3A MAP3K8 MARCKSL1 MARVELD1 MCAM
MDK MDP1 MED31 MEDAG MEF2D MEX3B MFAP5 MINCR MIR4458HG MIR5588 MLF1 MLLT11 MMP15 MSX1 MT1A MT1E MT1F MT1M MT1X MUC1 MX1 MYOZ3 NAA80 NAMPT NBEAP2
NCKAP5-AS2 NCR3LG1 NDRG4 NEDD9 NEFH NETO1 NETO1-DT NETO2 NEURL1 NFKB2 NIPAL1 NME3 NOL3 NOP53 NPB NPC2 NPTX1 NPTX2 NPTXR NPY NR4A1 NR4A2 NR4A3 NTSR1 NUDT10
NUDT11 OCEL1 OCIAD2 ORAI3 OSGIN1 PALM3 PARP10 PARP3 PCSK9 PDCD4 PELI3 PERP PEX39 PGM2L1 PHYH PIGP PLA2G4C PLAC9P1 PLCB2 PLEKHN1 PLK2 PLPP2 PLSCR4 PM20D2 PNMA8A
PNRC2 POLR2A POMC POMP PON3 POU6F1 PPP1R14A PPT2 PRDX1 PRRT1 PRSS3 PRSS35 PRSS36 PSMB4 PSORS1C1 PSTK PTGER1 PTGER4 PTGES PTPRD-AS1 PTPRH PTPRN2 PYCARD RAB20 RAB33A
RAB3D RAB4A-AS1 RAC3 RARRES2 RASGRP2 RBM24 RBP1 RESF1 RGS11 RGS4 RHOD RILP RIN2 RIOX1 RIPK3 RIPOR2 RNF113A RNF122 RNF145 RNF19B RNF44 RPL23 RPL28 RPL39 RPP25
RPP25L RRAGD RSL24D1 RSPH3 RTL5 RTN2 RTP4 S100A3 S1PR1 SALL2 SAT1 SAV1 SBNO1-AS1 SCARB1 SDCBP2 SECTM1 SELENOM SEMA6C SEMA6D SENCR SEPHS2 SERPINB9 SERTAD4 SFRP2 SGK1
SH2D2A SHF SHISA5 SIK1 SINHCAF SIX2 SLC15A3 SLC16A14 SLC16A6 SLC1A1 SLC29A2 SLC2A11 SLC38A1 SLC39A8 SLC43A2 SLC4A3 SLC6A15 SLC6A8 SLC9A3-OT1 SLU7 SMAD1 SMCR8 SMIM10 SMIM43 SNHG19
SNIP1 SNORA13 SNORD60 SNRK SOCS2 SOCS2-AS1 SOD2 SOD3 SOX4 SPR SPRY1 SRD5A3 SSH3 STARD10 STAT5A STING1 STK26 STK38L STMN2 SULF2 SUSD2 SYCE1L SYNGR2 SYNGR3 SYNM
SYNPO TBX4 TCEA3 TESK2 TFPI2 TGFB2 TGFBR3L TGM2 THAP8 THEMIS2 THNSL2 TIMP4 TLCD1 TLE1 TLE3 TLR4 TM4SF1 TMEM132A TMEM150A TMEM191A TMEM204 TMEM238 TMEM26 TNFAIP1 TNFRSF10A
TNFRSF10A-DT TNFRSF10C TNFRSF21 TOB1 TOB1-AS1 TOMM20 TOX-DT TP53 TP53TG1 TPGS1 TPRN TRAF1 TREX1 TRIAP1 TRIB1 TRIM22 TRIM47 TRIM7 TSPAN12 TSPYL2 TSPYL5 TST TUBB1 TUBB2B TUBB3
TXNRD2 TYMP TYMSOS TYSND1 UBA52 UBALD1 UBE2D1 UFSP1 UGT8 ULK1 UNC5B-AS1 UNKL UQCRHL USP46-DT VAX2 VMO1 WBP2 YTHDF3-DT ZDHHC12-DT ZFAND2A-DT ZFAND5 ZMIZ2 ZNF22-AS1 ZNF296 ZNF358
ZNF454 ZNF480 ZNF660 ZNF74 ZNF777 ZNF786

Down-regulated or lower (477):
ABCC1, ABCC5, ACAD10, ACO2, ADAMTS6, ADK, AGK, AGO1, AGO3, AGTPBP1, AHSA2P, AKAP10, AKAP13, ALMS1, AMPH, ANAPC1, ANKRD13A, ANKRD36, ANKRD36B, ANKRD36C, ANKZF1, ANTXR2, AP3B1, AP4E1, APBB2,
APPL2, ARAP3, ARHGAP21, ARHGAP22, ARHGAP39, ARHGEF1, ARHGEF7, ARL15, ARPC2, ASPH, ASPM, ASPSCR1, ATG7, ATM, ATP2B4, ATP9B, ATXN7L1, BBS4, BBX, BICD1, BLTP1, BLTP2, BNC2, BRCA1, BTBD9,
BTRC, C1orf220, C2CD5, C4orf33, C5orf34, CAMKK2, CASK, CATSPERT, CCAR1, CCDC14, CCDC180, CCDC88A, CCNF, CD274, CDC42BPA, CDIN1, CDK14, CDK5RAP2, CDK8, CDKAL1, CDKL5, CDKN2B-AS1, CENPE, CEP112, CEP128,
CEP131, CEP83, CHCHD6, CHD6, CLCN6, CLTCL1, CMYA5, CNTLN, CNTRL, COG5, COG6, COG7, COL13A1, COL4A5, COL7A1, COP1, CPSF7, CRAMP1, CRELD1, CRK, CROCCP3, CRTC3, CRYBG1, CSAD, CTDSPL2,
CTIF, CTNNBL1, CTPS2, CTU2, CWC22, CYREN, DCLK2, DCUN1D3, DDR2, DHRS7B, DIDO1, DIP2A, DIS3L2, DMAP1, DMXL1, DNAAF4-CCPG1, DNAH14, DNM1, DNMBP, DOCK4, DOP1A, DPF3, DPYD, DST, DYNC2H1,
DZIP1, DZIP1L, EDRF1, EFCAB11, EHBP1, ELMO2, ENOX2, EP400, EPS15L1, EXOC6, EXOC6B, EXT1, EZH2, FAM234B, FANCL, FARP1, FARP2, FARS2, FBLN1, FBXW7, FER, FERRY3, FEZ2, FHOD3, FIG4,
FKBP5, FLNA, FMN1, FMN2, FN1, FNBP4, FRYL, FSIP2-AS2, FTX, FYN, GALNT2, GAS2L3, GATD1, GCN1, GDAP2, GEM, GPR75-ASB3, GRAMD1B, GRK2, GSE1, GUSBP9, H3-7, HACD2, HAUS3, HAUS5,
HCFC2, HECTD4, HIP1, HIPK3, HMGA2, HS3ST3A1, HSPG2, IFT122, IFT88, IL15, IMMP2L, INCENP, INPP5B, IPO8, ITGA3, ITSN1, JAK2, JAZF1, KATNIP, KCNN2, KDM4C, KDM5A, KIAA0753, KIF14, KIF18A,
KIF24, KYAT1, LCORL, LDB2, LIN52, LINC01085, LINC01572, LMBR1, LMBRD2, LOC101927055, LOC401312, LRBA, LRCH1, LRCH2, LRRC20, LSS, LYRM4, MAD1L1, MAGI1, MAML2, MAN2C1, MAP3K5, MARK3, MATN2, MC1R,
MDN1, MECOM, METTL15, MGA, MICAL3, MIGA2, MIPEP, MIR31HG, MITF, MKLN1, MKS1, MMP16, MPPE1, MSH2, MSH3, MSH5, MSH5-SAPCD1, MTBP, MTCL2, MTND1P30, MUTYH, MYBL2, MYH10, MYO9A, MYOF,
NAA16, NAALADL2, NAB2, NAV2, NAXD, NBAS, NBPF1, NBPF3, NCAPG2, NCOR2, NDUFA10, NDUFAF5, NEIL3, NEK3, NEMF, NFE2L3, NGF, NLGN4Y, NLRC5, NPAT, NPIPB5, NSD2, NSD3, NSUN6, NTNG1,
NUBPL, NUFIP2, NUP85, NUP98, NUSAP1, ODAD2, OSMR, PABPC1L, PARAIL, PARD3B, PARPBP, PC, PCCA, PCCB, PDCD11, PDPK1, PDXDC2P, PDXDC2P-NPIPB14P, PEX1, PFN2, PHKA2, PHKB, PHLDB2, PIGM, PKP4,
PLEKHA5, PMS1, PNPT1, POC1A, POC5, POLE, POLN, PPFIBP1, PPP2R5E, PPP6R2, PRH1-TAS2R14, PRIM2, PRKCA, PRKY, PRPF40B, PRPSAP2, PRR4, PRRT2, PSMD1, PSPC1, PTPRD, PTPRF, PTPRM, PUM2, PVT1,
RAB28, RABGAP1, RABGAP1L, RABL3, RAD18, RAD51B, RBM19, REV3L, REXO5, RFX2, RGMB, RGS17, RLF, RMRP, RN7SK, RNGTT, RNLS, ROBO1, RPS6KA5, RSAD1, RTEL1, RTEL1-TNFRSF6B, RTTN, SAMD12, SCAPER,
SCLT1, SCMH1, SDCCAG8, SERPINE1, SETBP1, SETD4, SFXN2, SGCD, SGPP1, SH3RF1, SIPA1L3, SKP2, SLC10A7, SLC25A20, SLC27A1, SLC35D4, SLC38A6, SLC39A13, SLC8A1, SLIT2, SMAD3, SMAP1, SMAP2, SMG1P1, SND1,
SNX24, SOX6, SOX7, SPATA6, SPATA7, SPATS2, SPC25, SPEG, SSBP2, ST7-OT3, ST7-OT4, STARD8, STK3, STK33, STOML1, SUGP2, SUGT1P4-STRA6LP, SUGT1P4-STRA6LP-CCDC180, SUPT20H, SYNE2, SYNJ1, SZT2, TAB3, TANC2, TBC1D19,
TBC1D22A, TBC1D31, TCEANC2, TELO2, TEX2, THOC1, THSD1, THSD4, TLN2, TMEM117, TMEM168, TMEM245, TNIK, TNS1, TOGARAM1, TPP2, TPST1, TPTEP1, TRAF5, TRAPPC12, TRERF1, TRIO, TRMT61B, TRMT9B, TRO,
TRRAP, TTBK2, TTC17, TTC21B, TTC7A, TTLL11, TXLNGY, UACA, UBE2E1, UCK1, UGGT2, UQCC1, URB1, USP32, USP33, USP47, UTY, VCL, VPS13B, VPS13D, VPS8, VRK1, WARS2-AS1, WDFY2, WDPCP,
WDR25, WDR62, WDR7, WDR70, WIPF1, WNT5B, WRN, XRRA1, XYLB, YTHDC2, ZDHHC21, ZFPM2, ZMYND11, ZNF133, ZNF235, ZNF333, ZNF407, ZNF512B, ZNF516, ZNF618, ZNF652, ZNF76, ZNF77, ZNF781, ZNF804A,
ZNF827, ZZZ3
